Organism: Homo sapiens
Source: Harmonizome dataset LINCS L1000 CMAP Chemical Perturbation Consensus Signatures
Set type: small molecule perturbation
Association: gene-small molecule associations by differential expression of gene following small molecule perturbation
Measurement: gene expression by L1000 assay

Increased expression (255):
GCNT4, OR2H1, C7, ADH5, SEM1, STAP2, LIMK2, CFL1, ATG3, NPR1, MGAT3, ADH1B, MEIS1, SPIN1, CALB1, CYP4F2, ATP10B, STK17B, STK4, TASL, SLC19A4P, GADD45A, APCS, FUT1, FOXA2,
P2RX1, MISP, H2AZ2, KIF26B, PSMD5, ARTN, SOX15, TNFRSF8, DOK4, AOX1, CLDN1, SH3PXD2A, UFM1, SOCS2, KCNH6, CRHBP, KHDRBS2, SLC13A4, ALPP, TSLIG3A, FAT2, PRKACA, CDH8, PACS1, NTRK1,
FAM30A, PPIL6, CD47, IL15, IL36G, F9, ARID3B, CELP, GAS8-AS1, BAAT, CDC42EP3, GLS2, AASDHPPT, PTGER2, NR1H2, ANKRD53, PKD1L1-AS1, RPS24, FUT8, EIF2S1, MTERF3, PADI3, CPN2, PID1, RIMBP2,
CYP2D7, AOPEP, RHO, OXT, HOXD1, VSNL1, ARL4D, ANK1, GTPBP3, SPON1, TMSB4Y, AADAC, HTR1F, ALOXE3, FFAR3, TRIM22, TSHZ2, NRG1, FETUB, CORT, FGFBP1, CBARP, PRMT2IP, SLC34A2, HAO1,
RTN2, KNG1, KCNK5, GSTA1, SLC24A2, TTPAL, TNFSF4, SARS1, ONECUT1, RNF43, C6, ACYP1, INSL3, ZNF444, ITIH1, SERPING1, FDXR, MEST, PLA2G2F, CYP17A1, RPP38, SLC10A1, RGS14, RARRES2, EBI3,
DOC2B, ADAM19, PCGF3, RBM8A, SUCLA2, EIF1AY, C4BPA, POU5F1P3, TNFRSF17, MZB1, TGM1, FHOD3, ABHD8, TES, EIF3J, APOBEC3A, EMX1, RPL30, CREB3L1, ATRNL1, BMP10, DKK3, DOK5, DEFB4A, KLF13,
BCAT2, GATA4, ACTB, SRY, PRRC1, TNNC1, SLC38A4, AQP9, FGL1, IBA57, HOOK1, TTR, MCC, SFTPD, DMAC2, WNT2B, C8B, FCN3, CLDN16, PPP2R2B, MROH7, ZIM2, ASCC3, MSI1, TIMM17B,
ATP8A2, CNOT3, SLC27A5, STK10, F2, MXD1, SCGB2A1, NECTIN1, C8G, LRRC8D, PILRA, C2, ANKRD2, AFM, RS1, WASHC5, ZBED2, GPR22, F11, EXD3, MRPS31, DNAJB5, SLCO1B1, VGLL3, TMEM40,
ACTN3, TFAP2A, HTR2A, AMIGO2, WWC2, CBX2, SLAMF7, EIF2B2, PRKCE, POU5F1B, LMCD1, PSG4, UGT2B15, ENTREP2, CALY, PLXNB3, GAB2, MRPL33, RTF1, BLK, EXTL3, ADAMTS8, KCNA1, DOCK4, IRAK3,
SLC35E2B, THOC7, NDOR1, LECT2, SYNGR1, PLS1, SH2B2, CSNK1G1, SNX7, TONSL, PLG, RPL7A, HINT1, MME, HNRNPA3, TMA7, TDO2, UPB1, DSG3, PREP, UBE2D2, NEDD4, SKP2, PON1, ZNF79,
MAP4K2, CCDC51, FCHO1, CCND1, VTN

Decreased expression (216):
SLC16A6, KYNU, CD83, KIF5C, GRIA2, LAMA1, ARSB, IKBKE, NINL, KRT33B, COQ7, SULT1A2, HGSNAT, MDK, DNMBP, KAZALD1, LYZ, FYN, CT55, CIB1, ACO1, DCT, TPK1, RALGAPB, MCM9,
ATP6V1F, ADGRL3, MCOLN3, SULT1A1, PHYH, GALNT12, EPB41L5, PLOD2, MSX1, KLRB1, TXNRD3, RAMP3, PDK3, CYBRD1, STK39, SLC4A4, CDKN2C, FAM114A1, STX4, APLP2, PIGB, CPED1, ACP5, PLP2, ARMCX6,
GLOD4, LITAF, SCAF4, RNFT2, PLPP3, KCNA4, SUSD5, GSPT1, CTPS2, CPE, STAB2, THSD7A, SLCO1C1, CFAP44, CCNJ, CRY1, APOE, PRDM13, NOD1, KLRC3, TCIRG1, CS, LTF, APBA2, PHF10,
TMEM254, TMSB15A, APOBEC1, ZBTB10, PARP12, SLC26A10P, SPG7, EMP3, ITK, CCDC92, TNMD, LONRF3, NELL2, ZNF280A, DNAJC10, SEMA4F, ZNF764, ZNF43, SPHK1, TCF7L1, MAPK1, SHTN1, CPQ, GCNT2, MIR9-1HG,
MGAT4A, PHKA1, MLYCD, USP36, TMEM255A, LRP5L, GUCY2D, CRIP1, IQCK, ZNF37BP, VPS35L, CD63, PPP4R3B, SLIT1, ZFP2, FZD7, SCARB2, ANKH, CRTAP, STARD3, ADTRP, KRT38, CITED1, LYPD3, MAGI2,
ARHGAP12, USP11, FAR2, TOX3, CD209, RPL23AP32, PASK, HYDIN, HLA-DMA, IL10RA, TBC1D30, NUBP1, TCF25, CSGALNACT1, CEACAM8, RHPN1-AS1, CPD, ZNF518A, NCOA4, MRTFB, SAV1, EIF4A1, ACTR3B, SNCAIP, CROCCP2,
NXF2, GATAD1, BMPR1A, SP140L, PCGF2, DCAF17, PLXNA3, PDCD6, AGMAT, SOX11, SLC38A6, TMBIM6, GSTT2, VPS9D1, CD247, NMB, CSRP2, RETREG1, KLRD1, MGP, FCGBP, CHST10, SNHG32, COL9A3, SLC25A1,
NCOA1, NEMP1, PFKP, DEFA4, RHOF, EP400, SEC14L1P1, KLHL36, CD160, DDI2, SFRP1, SDR39U1, MARCHF6, LHFPL2, STX12, ZNF253, PYGO1, SIDT1, QSER1, PIK3C3, WAPL, FIG4, NRN1, KIF4A, DPP8,
CSNK1D, ADCY2, SLC25A40, ATP13A1, BTRC, BCOR, ABCB7, TRMT2B, CYP1B1, TRRAP, RRN3, SNX13, HLA-DMB, NUDT13, CLGN, CTNS

Gene list: BRD-K42453497
